Organism: Mus musculus
Source: Enrichr library RNAseq Automatic GEO Signatures Mouse
Set type: genes differentially expressed between conditions of a GEO RNA-seq study

Up-regulated or higher (249):
9030619P08Rik, AC149090.1, Acaa1a, Acaa1b, Acaa2, Ackr5, Acot13, Acsl5, Adprs, Agpat2, Akr1c13, Amigo2, Anpep, Aph1a, Apol7e, Arap1, Arhgap4, Arrb2, Atf5, Atg101, Atp5mc3, Atp6v0c, Bccip, Blvrb, Bola3,
Bst2, Cd300c2, Cdk9, Cebpb, Cela1, Chchd2, Ciao2a, Cisd1, Cish, Clec2d, Cltb, Cmbl, Cnn3, Commd6, Comt, Cox5b, Cox7b, Cox8a, Coxfa4, Creg1, Csk, Csprs, Ctsa, Ctsh, Ctsl,
Ctsz, Cyb5a, Cyb5r3, Dbp, Dexi, Dnlz, Gpt, Dtd2, Ebpl, Efna1, Eif3j1, Elovl1, Emc6, Emc9, Ephx1, Erdr1x, Esd, F7, Fabp7, Fam167b, Fam193b, Fcgr4, Fth1, Ftl1, G0s2,
Gatd3a, Gcsh, Glrx5, Gm10053, Gm10297, Gm13835, Gm17084, GM17661, Gm20547, Gm2619, GM28048, Gm4459, Gm45208, Gm6548, Gm8203, Gna12, Gpx1, Gsdmd, Gstm4, Gsto1, H2-K1, H2-K2, H2-Q6, H2-Q7, H2-T23,
H2bc4, Hck, Hebp1, Hmgcs2, Hp, Hsd17b11, Hspe1, Hyi, Dap, Ier2, Ifi35, Ifit3, Ifitm2, Ifitm3, Ifnar2, Igfals, Il1rn, Irf7, Iscu, Isg15, Jtb, Junb, Kdelr1, Lamtor2, Lgals4,
Lipa, Lrg1, Lst1, Ltbr, MARC2, Marco, Mcee, Mlycd, Mgat1, Mpnd, Mpst, Mrap, Mrpl17, Mrpl27, Mrps24, Mrps33, Mrps7, Msra, Msrb1, Msrb2, mt-Nd3, mt-Nd6, Mtarc1, Mthfsl, Mtx2,
Naa12, Nceh1, Ndufb3, Ndufb4c, Ninj1, Nnmt, Nol7, Nostrin, Nr1h3, Nudt7, Oaf, Oas1a, Oas1g, Orm1, Ostf1, P2rx4, Pak1ip1, Pcbd2, Pdcd6, Pdf, Pelo, Pgam1, Pgk1, Pi4k2a, Plin2,
Pltp, Pnp, Pnrc1, Pqbp1, Prdx1, Preb, Prelid1, Prkab1, Prr13, Psen2, Psma2, Psmb10, Psmb8, Psmb9, Psme1, Psme2, Ptpn6, Qdpr, Rab5if, Rab9, Rarres2, Rbck1, Rexo2, Rhod, Ripor3,
Rnh1, Rtp4, Saa3, Sap18b, Sap30l, Scarb1, Sdc1, Sdhc, Septin9, Serpinb6b, Serpinf1, Sft2d1, Sirt7, Slc25a20, Slc33a2, Slc35b2, Sod2, Spr, Ssbp1, St3gal3, St6galnac6, Syngr2, Tcirg1, Thap11, Timm23,
Tmem11, Tmem14c, Tmem176b, Tmem254, Tomm40l, Tomm5, Lcp1, Tpra1, Tradd, Trem2, Trex1, Tspan4, Tubb2a, Tusc2, Txn1, Tysnd1, Ube2l6, Upp1, Uqcrfs1, Usf2, Vps25, Vti1b, Wfdc21, Wsb2

Down-regulated or lower (249):
Tmem232, Upk1b, 4921524L21Rik, Gm20517, Dnah3, Fhl4, Ccdc178, Rnf24, Tmem8b, Toporsl, Adam6b, Col4a3, Gpd2, Gm11780, Cylc1, Aldoart1, Spata31f1a, Rbm46, Zfp474, Ccdc81, Ptar1, Antxrl, Abhd16b, Kcnd3, Cfap95,
Rps6ka6, Ift81, Dnajc5g, Rimbp3, Efhb, Galntl5, Klhl28, Cep290, Dnai4, Lrrc37, CR974586.6, Slc2a3, Sycp2, Clec2m, Pabpc2, Lrrc34, Lrrc37a, Pabpc6, Rfx8, Ccna1, Hyal6, Iqcf3, Cep72, Cep85l, BB014433,
Trim66, Usp44, Asb17, Tex56, Nxf3, Ttc39d, Klhl11, Zbbx, Gramd1b, Fsip2, Adam5, Slco6d1, Odf1, Suco, Vps13a, Gm18609, Garin5b, Smcp, Rnf133, Mroh2b, Ldhc, Zc3h11d, Oxct2a, Adam21, Nup98,
Ubqln3, Mtr, Kcna1, Pias1, Mroh4, Fscb, Prm2, Gk2, Cdrt4, Foxn3, Ankrd7, Akap4, Gm4202, Kif2b, Oxct2b, Alox15, Clec18a, Spata31d1c, Pgk2, Spata20, Lrrc8b, D1Pas1, Capstert, Dpy19l2, Akap3,
Spata4, Meioc, Trim42, Rps13-ps4, Lrrc74a, Adgrg2, Lrrc63, Actl11, Frmpd1, Srpk2, Spz1, Iqcm, Wdr64, Taf7l2, Styx, Slco6b1, Cep126, Cdkl2, Tdrd1, 1700020N01Rik, Setx, Cabs1, Cfap58, Tex15, Pcdhga9,
Ccdc136, Sccpdh, Adam6a, Ssh2, Scn2a, Ankmy1, Septin4, Rpl10l, Tcf20, Zswim2, Cfap97, Adam34, Scp2d1, Ms4a13, Gykl1, Gm12918, Nup188, Mas1, Col2a1, Sox30, Idi1-ps1, Gja1, Baz1a, Sypl2, Sel1l2,
Dync2h1, Slc17a7, Ccdc196, Adam24, Ccdc185, Lmbrd2, Ubqlnl, Prss52, Sgms1, Ddi1, Spata31, Spata31d1e, 1700006A11Rik, Ccl21d, Csl, Bptf, Ccdc54, Pom121l2, Crisp2, Sntb2, Akap12, Tcp11, Usp1, Ppp1ccb, Hspa4l,
Clic6, Cfap47, Rpgrip1l, Nup205, Wdr35, Pdha2, Ppp1r2-ps1, Csnk2a2ip, Luzp1, Fam81b, Spesp1, 5730596B20Rik, 4921504E06Rik, Snx29, Nme8, Fbxo47, Kcnma1, Zp3r, Stk33, Prss59, Abca17, Boll, Cct8l1, 1700001J11Rik, Dnaaf11,
Iqub, Scml2, Atp8b3, 4932415D10RIK, Garin4, Ston1, Zfp609, Gsk3b, Aknad1, 4921539E11Rik, Gsg1, Clip1, Amot, Ppp1r14bl, Adam20, Garin3, Fa2h, Zfp654, Plcz1, Sun5, Epyc, Pabir3, Ttc21b, Fundc2b, Ttbk2,
Pcm1, Lrrcc1, Spata18, 4930544G11Rik, Ccdc15, Gm10058, Cylc2, Xpo4, Nlrp14, Pakap, Ttc29, Spock2, Actl7b, Cftr, Adam3, Muc16, Pdpk1, Odf2, Gtf2a1l, Cimap2, Pdcl2, Pwwp3b, Spmap2, Ptpn20

Gene list: Oriental Herb Medicine Taeeumjowuitang GSE71586 3
Study: GSE71586
